Set: CPC006 HCT116 6H-quinacrine dihydrochloride dihydrate-10.0
Species: Homo sapiens
Database: Enrichr library LINCS L1000 Chem Pert
Set type: genes differentially expressed after treatment with a drug or compound
Resource: https://clue.io/

Up-regulated or higher (148):
UBQLN2, EVL, LYRM9, IFNA14, ACVR1B, CFH, JAG1, CIAO3, PRKCI, ARHGAP22, LHCGR, DACT1, ATXN10, ACTG1, ARHGAP19, PTPN13, IFT81, CLTB, DDIT4, CCDC144A, LAMP2, COL2A1, CDK10, GAR1, ALDH1A3,
TIPARP, GNRHR, ABI2, NPTN, EPAS1, MTHFD2, TAF1A, THAP12, DPM2, HNRNPH2, APPBP2, LILRB3, GNG5, TUBB6, ZNF132, KIR3DX1, GLI2, DSN1, TCF12, ST8SIA3, STX16, ANKRD10, FZD8, ITIH3, MFNG,
IL22RA1, PHC1, ASGR1, ZFAND5, LRBA, DYNLL1, DDB2, ATP2A3, DDX17, ATP6V0A1, COX7C, APOE, ATXN1, MAPKAPK2, TMEM97, BET1, KIF5C, RAB3GAP2, EED, IGFBP1, CRTAP, NOTCH1, KLHL27, SNTB2, C2CD2L,
NPTX1, CDC14B, PTGES, GYG2, GOLGA2, OXA1L, PRY, CD163, RAD50, CTRB2, NRIP3, REX1BD, ACSL5, XK, PPID, ANXA11, PLS1, EIF1AX, EGLN1, CDC45, GJB3, FAM13A, CLCNKB, ETV2, CYP2A7,
ASCL1, C5AR1, CACTIN, AOX1, ZC3H7B, EFCAB11, PSMB8, ADA, BCL6, MAT2A, OGFOD3, BCKDHB, PPP2R5D, KAZN, CCDC7, ARHGAP32, PPIL2, GPER1, CLN5, GHR, DNAH3, POLD4, ITPR1, ADAMTS1, GADD45B,
TANC2, ADCYAP1, BABAM2, CTDSP2, HNF4A, CLCN4, CCND2, EMX1, CD6, MAU2, ADCY9, CLEC4A, TEX10, ITGA2B, MTMR7, NTRK2, ETFDH, CPS1, HNRNPA3, ATG12, CD8B, ARG2, ECEL1

Down-regulated or lower (85):
- AASDHPPT (aminoadipate-semialdehyde dehydrogenase-phosphopantetheinyl transferase)
- JADE2 (jade family PHD finger 2)
- ZSCAN16 (zinc finger and SCAN domain containing 16)
- SMNDC1 (survival motor neuron domain containing 1)
- INSL3 (insulin like 3)
- GNPDA1 (glucosamine-6-phosphate deaminase 1)
- COPS2 (COP9 signalosome subunit 2)
- CHRNG (cholinergic receptor nicotinic gamma subunit)
- MISP (mitotic spindle positioning)
- HERC6 (HECT and RLD domain containing E3 ubiquitin protein ligase family member 6)
- ABHD2 (abhydrolase domain containing 2, acylglycerol lipase)
- DCAF6 (DDB1 and CUL4 associated factor 6)
- SYNGR3 (synaptogyrin 3)
- RUVBL1 (RuvB like AAA ATPase 1)
- HPRT1 (hypoxanthine phosphoribosyltransferase 1)
- RPL18 (ribosomal protein L18)
- NPEPL1 (aminopeptidase like 1)
- SMYD3 (SET and MYND domain containing 3)
- ZSCAN12 (zinc finger and SCAN domain containing 12)
- SH3BP5 (SH3 domain binding protein 5)
- ZNF586 (zinc finger protein 586)
- EDA (ectodysplasin A)
- EDA2R (ectodysplasin A2 receptor)
- NNT (nicotinamide nucleotide transhydrogenase)
- DTL (denticleless E3 ubiquitin protein ligase adapter)
- DICER1 (dicer 1, ribonuclease III)
- CAPZB (capping actin protein of muscle Z-line subunit beta)
- GUF1 (GTP binding elongation factor GUF1)
- ZZEF1 (zinc finger ZZ-type and EF-hand domain containing 1)
- SEC63 (SEC63 protein translocation regulator)
- CHL1 (cell adhesion molecule L1 like)
- CALM1 (calmodulin 1)
- HINT1 (histidine triad nucleotide binding protein 1)
- PRDX6 (peroxiredoxin 6)
- BTF3P11 (basic transcription factor 3 pseudogene 11)
- BRD7 (bromodomain containing 7)
- NRTN (neurturin)
- CDK7 (cyclin dependent kinase 7)
- AIF1 (allograft inflammatory factor 1)
- RREB1 (ras responsive element binding protein 1)
- ELF5 (E74 like ETS transcription factor 5)
- RGS5 (regulator of G protein signaling 5)
- CTTN (cortactin)
- CACNA1I (calcium voltage-gated channel subunit alpha1 I)
- HAUS6 (HAUS augmin like complex subunit 6)
- LHX1 (LIM homeobox 1)
- STAT5B (signal transducer and activator of transcription 5B)
- RPA1 (replication protein A1)
- GABRR2 (gamma-aminobutyric acid type A receptor subunit rho2)
- ARHGAP15 (Rho GTPase activating protein 15)
- MACF1 (microtubule actin crosslinking factor 1)
- CDK9 (cyclin dependent kinase 9)
- CD47 (CD47 molecule)
- CORO1A (coronin 1A)
- MIIP (migration and invasion inhibitory protein)
- KCNA6 (potassium voltage-gated channel subfamily A member 6)
- IKBKE (inhibitor of nuclear factor kappa B kinase subunit epsilon)
- SSTR3 (somatostatin receptor 3)
- CHIC2 (cysteine rich hydrophobic domain 2)
- TNFRSF21 (TNF receptor superfamily member 21)
- CD81 (CD81 molecule)
- IL13RA1 (interleukin 13 receptor subunit alpha 1)
- CLN8 (CLN8 transmembrane ER and ERGIC protein)
- GRB10 (growth factor receptor bound protein 10)
- PLXNA1 (plexin A1)
- JUN (Jun proto-oncogene, AP-1 transcription factor subunit)
- CEP97 (centrosomal protein 97)
- KIF14 (kinesin family member 14)
- REEP4 (receptor accessory protein 4)
- GRM8 (glutamate metabotropic receptor 8)
- ST7 (suppression of tumorigenicity 7)
- ASAP3 (ArfGAP with SH3 domain, ankyrin repeat and PH domain 3)
- NRAS (NRAS proto-oncogene, GTPase)
- ACTL7A (actin like 7A)
- PSMG1 (proteasome assembly chaperone 1)
- PPP1R14B (protein phosphatase 1 regulatory inhibitor subunit 14B)
- ZYX (zyxin)
- AFF1 (ALF transcription elongation factor 1)
- PGRMC1 (progesterone receptor membrane component 1)
- APOOL (apolipoprotein O like)
- ARIH2 (ariadne RBR E3 ubiquitin protein ligase 2)
- CLN3 (CLN3 lysosomal/endosomal transmembrane protein, battenin)
- BTBD8 (BTB domain containing 8)
- MTNAP1 (mitochondrial nucleoid associated protein 1)
- FKBP4 (FKBP prolyl isomerase 4)
